# CRCGN014_HEPG2_3H:M10

Organism: Homo sapiens
Source: Harmonizome dataset Carcinogenome Chemical Perturbation Carcinogenicity Signatures
Set type: small molecule perturbation
Association: gene-small molecule perturbation associations by differential expression of gene following small molecule perturbation
Measurement: gene expression by L1000 assay

n-(4-ethoxyphenyl)urea 21.27 um perturbation at 3 h in HEPG2 (Carcinogenome)

Increased expression (43):
PPARG, UBQLN2, INPP4B, PHKG2, TAC4, BACE2, MYLK, DYNLT3, P4HTM, CXCL2, SIRT3, ADGRE5, BZW2, ABCC5, SNAP25, CCNF, GATA3, IKZF1, CSK, MLLT11, PFKL, CHN1, TIAM1, DCUN1D4, CYCS,
TUBB2B, TSPAN6, MAP7, PIGZ, CPAP, DYRK3, NOSIP, ADRB2, TEX10, PXMP2, UBR7, TTLL1, PRMT7, GATD3, SSBP2, SMYD3, PMM2, NNAT

Decreased expression (34):
ADI1, CCNB2, DSG2, OXA1L, PCNA, NCK1, DNAJA3, IARS2, CDC20, KDM3A, CASP7, TLR4, HSD17B11, YME1L1, CD58, EXT1, TRIB3, GNAS, SLC7A5, DNMT1, PRPF4, FAIM, WASHC4, TRMT112, MRPS2,
CEBPB, SH2B3, GOLGA4, PPME1, PRC1, SLC35F2, KDSR, HOOK1, SDR39U1
